# ADRBK1 knockdown 96h HT29

Organism: Homo sapiens
Source: Enrichr library L1000 Kinase and GPCR Perturbations
Set type: genes differentially expressed after knockdown, knockout, mutation or overexpression of the named gene
Resource: https://clue.io/

Up-regulated or higher (300):
TOMM70, PAFAH1B2, TBC1D2B, CCDC88C, TCF15, SDK2, CPLX2, RAB31, STK10, SEL1L, XPNPEP2, PIP, SOS2, MYH13, ZDHHC14, PRPSAP2, NPHP4, CCDC181, CBX5, CBLB, DBP, DNAJC15, NR2C2, VIPAS39, SMCHD1,
ABCB9, CCDC144A, FMO1, MIPEP, ZNF322P1, NUDT21, ATF5, GFI1, PID1, ASIP, ZNF484, ASTN2, MGAT1, TNFRSF8, HOXA1, PPP4R2, SNRNP35, GJA3, ANGEL1, FBXO3, MORN1, LIG3, MAPK4, PML, ATF6,
HTR2A, TUBA3D, THSD4, TEX264, HLA-A, DNAH9, SYNE3, HAGH, SAXO6, ZBTB7B, RNF13, TAF6L, FOXD3, C9orf40, RNF2, ZBBX, ZNF32, SPRR1B, LY9, DKK3, FLG, LINC00328, MAP1A, MAP2K6, SHMT1,
PHKG2, TTLL5, GALR1, SQOR, PMPCA, OR2H2, BAX, EPM2A, VHL, KIF24, ASMTL-AS1, CLCN7, TESK2, EEA1, SKI, SNAPC3, RASGRP3, UROS, NACA4P, MEGF9, CYTH3, ZBTB39, XAB2, PDCD11, LRRC23,
APOL2, MSN, CEND1, COQ8B, AMDHD2, NR5A1, CYLC1, CSHL1, SARDH, TESPA1, GNB2, ABHD6, PAK1, SPPL2B, STN1, EPB41L5, ART3, RARA, RXFP3, ZSCAN18, H4C13, KCNAB2, PDIA3, KHDC1L, PFKFB4,
AFF2, ETV2, MOGAT2, VILL, HAX1, ANXA2P3, TNFRSF14, SYNE2, SPINT3, NRIP2, TRAPPC9, HES2, HABP4, ARL15, GK, ZNF710, ATP8B2, PRKACA, APOBEC3A, DRC3, WASF3, GLS, DVL1, PICALM, PLA2R1,
SCN4A, GRIP2, ANP32A, COL4A1, DNAH17, NTN3, ZNF208, ADRB2, GRIN2A, CASP4, SPAG6, RASAL2, A2M, GABARAP, PRKD1, TTC12, PEX5, SH3GLB2, NRDC, HPD, SCN9A, ANKS1A, ACSF2, TCTN1, MAP2K5,
STX8, CXCR2, ULBP1, GDAP1, MTOR, RANBP3, NECTIN1, HCG9, RPL39L, BAIAP2L2, NRDE2, SLC12A6, PKLR, FKBP14, ARHGEF11, ITGA2B, SGF29, KCNE1, DYNC2LI1, SNX5, SPP1, ZNF41, HTR4, BRD7, ANKS1B,
TSC22D4, ADAM15, GPRC5B, KCNV1, IRF5, BRF1, THAP3, CSH2, NLRP1, MAD1L1, EPHB1, CYP2F1, UCP3, ZNF76, JUN, DCC, CTAG2, FUS, PRKAR2A, RARB, QPRT, FSCN2, INPP5D, LOC100130354, CCAR2,
ADAMTS13, EVA1B, EXOC2, ADGB, NUP62CL, PLXNB3, FN3K, SHFL, DCAF8, STEEP1, OSGEPL1, CLXN, CLSTN3, NASP, PCBP2, STYXL1, TREH, ZNF197, TSEN2, NOS1, XYLB, WNT5A, HCG4, NOC4L, NOC3L,
IRF4, NECAB2, HNRNPU, PABPN1, IRF2, PF4V1, TRMT9B, SH2B2, IMMT, KCNQ1DN, ST6GALNAC2, CFAP43, UCKL1, TCF25, SMG7, YWHAZ, SBSPON, TRPC4AP, LRP1B, KDM4C, GALT, DPH5, FLJ13224, CSH1, ZNF440,
PRCP, ILF3, BACE2, STAT1, SHOX, CHMP6, GRID2, NF2, URM1, UBXN2B, CAMK4, ZNF771, TPP2, C14orf93, PEPD, TREX1, MLF1, CFAP69, CWF19L1, CERNA1, USP39, SLC35F6, DOK4, CRX, HNF1B

Down-regulated or lower (300):
AAR2, ABAT, ACADL, ACKR2, ACSL3, ADAM20, ADCY1, ADGRE5, ADM2, AHCYL2, ANKLE2, APC, APH1A, ARFGAP2, ARHGEF40, ARR3, ATG9A, ATP2A2, ATP6AP1, ATP6V0E1, AURKC, B4GALT1, BAZ1B, BCORL1, C1QB,
C2CD2L, CAD, CASP9, CCNB2, CD300C, CD38, CD82, CDC5L, CDKN2D, CDYL, CFAP70, CFL1, CHRNA5, CHST7, CLEC11A, CLSTN1, CNTFR, COMMD9, COX6A1, CPS1-IT1, CPSF1, CREB1, CSRP1, CTRL, CYP17A1,
CYP1A2, CYP2C19, DAG1, DCAF4, DCLRE1B, DCTN3, DELEC1, DENND2D, DES, DESI1, DPYSL4, DRP2, DSN1, DSTNP2, DSTYK, E2F6, ECD, EDA2R, EEF1A1, EEF1G, EIF1, EIF1AX, EIF5A2, ELF2, ELP6,
ERC2-IT1, ESRRB, FAM168B, FCGR1A, FH, FOSL2, FOXE3, FPGS, FSTL1, GALNT6, GCGR, GIGYF2, GNAS, GOLGA8G, GON4L, GPR32, GPR75, GRIA1, GRM2, H3-3B, H6PD, HCFC1, HHEX, HMGXB4, HNF4A,
HNRNPUL1, HSD17B10, HTR1F, IGFBP1, IGHMBP2, IMPDH1, INPP5J, INSL6, IPCEF1, ITM2C, KAT8, KCNC1, KCNC3, KDM5B, KIAA0485, KIR3DX1, KLHL26, KLKB1, KMT2A, KMT2D, KRT37, KRTAP5-8, KYAT1, LAIR2, LAMC3,
LCN1, LINC01558, LONRF3, LPAR2, LTBR, LTC4S, LY6G6E, MACF1, MAP3K2, MAPK9, MASP1, MAST1, MBOAT7, MED14, MED16, MED31, MEN1, MFAP1, MIA3, MISP, MPZL2, MRPL57, MTNR1B, MYL12A, MYOZ1,
NAA40, NCKAP1, NCOA6, NEB, NENF, NEU2, NFKB2, NISCH, NKX2-8, NOL12, NPDC1, NR1H3, OBSL1, OR12D2, OR2S2, OR52A1, OR5I1, ORMDL2, OSGIN2, OTUD7B, PCDH11Y, PCGF3, PDCD10, PGD, PGM1,
PHLDA1, PHLDA2, PIAS2, PIGF, PIGG, PIK3C3, PIMREG, PIP5K1C, PLXNA3, PMFBP1, PNO1, PNP, POLR2A, POU2F1, PRDM14, PRKCI, PROSER1, PRPF3, PRPF38B, PRSS3, PSG11, PSMB2, PSMC3IP, PTGER3, PTK6,
PTTG1IP, R3HDM4, RAB28, RAB3D, RAB6A, RAMP2, RBMS3, RDH16, REEP5, RHOD, RIC3, RIC8B, RNASE4, RNF126P1, RNF185, RPL10L, RPL19, RPL21, RPL23A, RPL32, RPL9, RPP38, RPS10, RPS13, RPS24,
RPS7, RRH, RSBN1, RSRC2, RTN4, RUNX2, S100A3, SAC3D1, SAMD4A, SCAND2P, SEC61A1, SGK2, SHANK1, SHC1, SIRT3, SLC25A16, SLC7A1, SLC9A1, SLC9D1, SOX18, SPDEF, SPEN, SPN, SPSB3, SQLE,
SRF, STAM, STAU1, STMN1, TAF1D, TAFAZZIN, TAL1, TARBP1, TBL1Y, TBX2, TBX5, TERF2IP, TEX13B, TFIP11, TICAM1, TIMP3, TJAP1, TMEM131, TMEM143, TMEM151B, TMEM158, TMEM59L, TNNT1, TOPORS, TP53I3,
TPT1, TRD, TRIM17, TRIM28, TRIM46, TRIP11, TUB, TUBA4A, TUFM, UQCR11, URGCP, VPS4A, WDR7, WWC3, ZC3H15, ZDHHC6, ZKSCAN3, ZMAT4, ZNF195, ZNF211, ZNF235, ZNF408, ZNF473, ZNF507, ZNF783
